Set: AB-30-DA10_1uM
Species: Homo sapiens
Database: Harmonizome dataset NIBR DRUG-seq U2OS MoA Box Gene Expression Profiles
Description: Dose=1uM, Diclofenac, Voltage-Gated K(V) 7.2 (KCNQ2) Channel Activators;Non-Steroidal Antiinflammatory Drugs;Cyclooxygenase-1 Inhibitors;Cyclooxygenase-3 Inhibitors;Cyclooxygenase-2 Inhibitors targeting CXCR1, KCNQ2, KCNQ3, PTGS1, PTGS2 (Novartis, 3033)
Link: https://pubchem.ncbi.nlm.nih.gov/compound/3033
Set type: drug perturbation
Association: gene-drug perturbation associations by differential expression of gene following drug perturbation
Measurement: gene expression by RNA-seq

Increased expression (5):
HDAC5 MYL6 CHMP2A FKBP1A MYL2

Decreased expression (3):
- PIP5K1A (phosphatidylinositol-4-phosphate 5-kinase type 1 alpha)
- TGIF1 (TGFB induced factor homeobox 1)
- INAFM2 (InaF motif containing 2)
